Organism: Homo sapiens
Source: KnockTF
Method: differential expression after knockdown or knockout of a transcription factor or cofactor; direction is not given

Most changed genes, in the source's order (500):
MUC16, BTK, RCOR2, ESR1, KCNH5, HR, PRLR, EHD2, PPP1R1A, DAB2, PLXNB3, PKP3, COL5A1, HECW1, ATP2C2, ALPK3, CR2, HMCN1, MYO5B, PROX1, ANGPTL2, SEMA3F, SLC5A1, PDE10A, ABCA1,
VANGL2, NRCAM, DPYSL4, COL4A3, DSCAML1, ANK2, COL6A5, WNK4, UBD, IGF2, PPM1H, MTMR7, MATN1, PTPN21, LAMA2, DNAAF19, PDGFB, TMC5, CEACAM6, GSTM1, OBSL1, WASF3, FMOD, PAX8, RHOBTB1,
HLX, TFEC, TAFA1, CHST1, LRP4, RGS13, RAPGEF3, GRIA3, F11, HPX, KCNH8, GRIN1, SEMA6A, SCNN1B, TOX2, VWA3B, FAM177B, OGDHL, CFAP96, CACNA1G, CHST15, ARHGAP23, SPTA1, DNM1, ANTXR1,
PTPN13, ADCY10, LRRTM3, SIM1, CCN3, PAPSS2, IL9, ROPN1B, CALB1, CD160, ANKRD20A3P, GPRC5B, ACVRL1, CACNA1B, PAH, ZNF560, XDH, SLC16A11, LRRK2, FREM3, SEMA3G, STXBP6, VWA3A, CXCL2, SLC12A1,
EPAS1, STC2, EFNA1, OSBPL10, ADAM12, TMCC3, ANKRD26P1, AADAT, MEF2C, DCLK2, THBS1, MYCT1, PEX5L, SEMA3E, RPL31P11, OLFM1, CPVL, GRIP2, GLI2, TNC, PARVA, FLT4, WT1, CYP17A1, HSPA6,
FZD2, FRRS1, GPR157, IGSF22, RFX4, PNCK, ETV4, IGFBP2, BCAR1, LHX9, STAC, DNAJC5B, CYP24A1, ANKRD20A2P, GABRR3, NFIX, SPOCK1, FGF2, OTUD6A, DRC10, ACOT12, SNORA72, SCN3A, H3C2, DBIL5P2,
ONECUT2, IL21, MS4A6A, KLF4, GUSBP3, SYT2, SNORA68, FKBP6, SEMA3D, PPL, GALNT5, RBM47, HPCA, PLOD2, CHRM3, LMO2, ITGA9, SLC34A2, PGLYRP3, HEY1, ANKRD53, SYBU, ST6GALNAC3, FBXL13, CYP27A1,
ARC, RAP1GAP, RNASE4, COL7A1, C22orf23, CCDC110, HMX2, CYP7B1, AQP7, PDE2A, FXYD6, FJX1, VWA1, RXFP1, EPGN, GRM5, LRP2, AK5, WWC2, CLEC12B, DCHS2, IGFL2, PPARG, FRMD5, ACTN2,
POTEH, PLVAP, PPFIA4, EGR1, TMEM92, ME1, GSG1L, TMEM144, SLC26A4, ZSCAN5B, INPP5J, ARL11, ELFN2, FCGR2A, HK3, DNAH17, DBH, NGEF, LEKR1, IFI27, KRT73, DHRS2, FGR, SNCB, SH3PXD2B,
PRR5-ARHGAP8, ATP12A, CASC2, FAM53A, IFITM4P, BHLHE22, RNF175, LRRTM2, TMTC1, GPD1, ILDR2, PGC, TMEM63C, CAPN8, TAS2R20, PCDHGB4, MIR4324, SPARC, MATN4, CYP2C8, LRP6, SPTBN2, LILRB3, CXXC4, ODAD3,
TFAP2A, SYCE1, FLRT2, TCP10L3, CPZ, NRN1, MYH7, ARHGEF33, KCNJ13, TBC1D16, FHAD1, CRIPTO, CTHRC1, FZD3, FZD7, CHST3, L1TD1, NDRG4, CRACD, ADAM23, CXCL9, BCAN, CLMN, WNT5B, PRRX2,
DOCK6, TRHDE, RASL11B, ATRNL1, DRD2, CHRNA9, RIMKLA, ALPP, PON1, CCDC33, MPO, WFDC3, IAPP, B3GNT6, CACNA1F, PRICKLE1, FN1, PCBP3, LCN10, TYRO3, LYNX1, UMODL1, SIX1, MDGA2, ARSF,
SEC16B, SLC5A11, LIN28B, CCR3, SDK2, ANTXRL, GPR4, CA10, OPLAH, MEX3A, CD93, STC1, MCAM, CAND2, CRHR2, PAPOLB, PRDM13, GJB2, SNORD15A, ATOH8, PCDH18, KLF5, NMU, SYN3, RPL23AP64,
MEIS1, ZSCAN12P1, ASPG, ST14, TLE6, SNORA63, CSRP2, ITGB5, SORBS2, TMIE, DNAI4, C2orf72, ITPK1-AS1, PRKCG, SH3RF2, POU2F3, SNORA16B, CCL20, MGAT5B, TUBB1, ZSCAN10, ARHGAP44, CSRNP3, TUBAL3, PLSCR4,
CA12, ZNF385D, ALDH7A1, ASGR1, NDST1, CPNE9, POU4F3, XIRP1, SYPL2, KL, FREM2, F7, ZNF534, EBF2, EXD1, LECT2, EVC, SPECC1, ZNF462, GLDN, TFAP2D, RBPMS, TBX20, IL17D, DACT1,
NRIP3, GPR3, AK4, AGBL1, MYO1A, SLC35F4, SLC43A2, AKAP19, FGF8, DNAH10, CADPS, RNF182, DNALI1, GHRL, CIMAP1D, PRELID2, FSCN2, RSPO4, NXNL1, FGF7, DISP2, TGFB2, SIX5, RAPGEF5, GNG8,
CHRNA1, ZNF223, YPEL4, MPP2, SCARNA2, SMAD6, OR3A1, APBA1, GNAL, RBFOX1, PTX3, IGLL1, HNF1B, VIPR1, R3HDML, NHERF4, BCAT1, ST3GAL6, SH2D7, CALN1, PTGDR, NLGN4Y, CTNNA3, DAPL1, SIPA1L2,
HORMAD2, CADM4, SAMD13, SPMAP2, ABCG5, AANAT, ASCL1, ACSM2A, LYPD6B, AR, PPP4R4, HOXB5, C1QTNF1, TSPAN6, CDC42BPB, KIF7, PFKFB4, FSTL1, SPRY4, FSCN1, DNAH11, DLX4, MIR320E, SNORD6, MIR940,
GRAMD1C, FA2H, PAPPA2, REP15, EPB41L4B, BRSK2, ARK2C, LRRIQ4, MYH4, MIR548AA2, ADCY1, RAB20, ACAN, IL17RB, LGR4, FCGR2C, CNKSR1, IGF2BP3, LONRF2, HSPB6, RGPD3, SHROOM3, ROBO2, GLUD2, SIGLEC12,
PITPNM3, ARVCF, PABPC1L2A, KIF17, UGT2A1, TAL2, MIR93, MEST, DOK6, ZNF774, SNORD12C, MT3, MMP9, VLDLR, MAOA, RNF217, STOX2, PGLYRP4, NFIA, WNT1, CLDN5, BHLHE41, CXADR, TYR, ZNF516

Perturbed factor: TLE4 (DataSet_03_398)
